Set: CPC012 MCF7 24H-BRD-K70960308-10.0
Species: Homo sapiens
Database: Enrichr library LINCS L1000 Chem Pert
Set type: genes differentially expressed after treatment with a drug or compound
Resource: https://clue.io/

Up-regulated or higher (40):
- RTN3 (reticulon 3)
- HAVCR1 (hepatitis A virus cellular receptor 1)
- AASS (aminoadipate-semialdehyde synthase)
- MIA2 (MIA SH3 domain ER export factor 2)
- ADA (adenosine deaminase)
- EIF4E (eukaryotic translation initiation factor 4E)
- MSX1 (msh homeobox 1)
- NOX4 (NADPH oxidase 4)
- DTNA (dystrobrevin alpha)
- ARHGEF10 (Rho guanine nucleotide exchange factor 10)
- ASAP2 (ArfGAP with SH3 domain, ankyrin repeat and PH domain 2)
- CEP57 (centrosomal protein 57)
- TDRD3 (tudor domain containing 3)
- ACAA2 (acetyl-CoA acyltransferase 2)
- ADRA1A (adrenoceptor alpha 1A)
- HTR3A (5-hydroxytryptamine receptor 3A)
- COPZ1 (coat protein complex I subunit zeta 1)
- ECEL1 (endothelin converting enzyme like 1)
- ITIH3 (inter-alpha-trypsin inhibitor heavy chain 3)
- NPRL3 (NPR3 like, GATOR1 complex subunit)
- RHOV (ras homolog family member V)
- INHBE (inhibin subunit beta E)
- EDA (ectodysplasin A)
- LRPAP1 (LDL receptor related protein associated protein 1)
- DEFB1 (defensin beta 1)
- CDK10 (cyclin dependent kinase 10)
- NRXN2 (neurexin 2)
- PIGF (phosphatidylinositol glycan anchor biosynthesis class F)
- BMP15 (bone morphogenetic protein 15)
- KCTD14 (potassium channel tetramerization domain containing 14)
- DR1 (down-regulator of transcription 1)
- ITFG2 (integrin alpha FG-GAP repeat containing 2)
- ADAMTS8 (ADAM metallopeptidase with thrombospondin type 1 motif 8)
- IL16 (interleukin 16)
- DPYSL4 (dihydropyrimidinase like 4)
- ULK2 (unc-51 like autophagy activating kinase 2)
- COCH (cochlin)
- IAPP (islet amyloid polypeptide)
- CLOCK (clock circadian regulator)
- PATJ (PATJ crumbs cell polarity complex component)

Down-regulated or lower (19):
ALG8 CD47 BAMBI PSME2 ADSL RBM15B EGFR JMJD6 RAB27A APOC4 ASH1L APOD TIMM17B BRCA2 ABHD2 ADCY9 ASGR2 CCL5 DHRS12
